Organism: Mus musculus
Source: Enrichr library RNAseq Automatic GEO Signatures Mouse
Set type: genes differentially expressed between conditions of a GEO RNA-seq study

Up-regulated or higher (250):
1110065P20Rik, 2310022B05Rik, 5730409E04Rik, Actb, Add3, Aldh1b1, Antxr2, Aplnr, Armc6, Arvcf, Asap3, Atp1a2, B2m, BC002163, Bcam, Bcl2a1d, Bcl6b, Btg2, Ca7, Cacnb2, Ccl21a, Cd300c2, Cd68, Cd74, Cdk1,
Cdpf1, Ckb, Clec12a, Clec4b1, Clmp, Cmpk2, Cobl, Col3a1, Coro1a, Cotl1, Crhr2, Ctso, Ctss, Cx3cr1, Cxcl10, Cxcl16, Cxcl9, Cxxc5, Cybb, Dcps, Dok4, Eepd1, Efr3b, Egln3, Elovl7,
Emilin1, Emilin2, Emp2, Eno1, Enpep, Ephb1, Etl4, Ets1, Fam81a, Fcer1g, Fmn1, Frmd6, Fxyd6, Gask1b, Gatm, Gbp2, Gbp3, Gbp7, Gbp9, Gcnt1, Gja1, Gm10182, Gm10709, Gm11868, Gm12165,
Gm12444, Gm13456, Gm13841, Gm14406, Gm15459, Gm15610, Gm17538, Gm29718, Gm2a, Gm3375, Gm37201, Gm5575, Gm5869, Gm6733, Gm6916, Gm7694, Gm8210, Gm8750, Gpx1, Gramd4, Gstp-ps, Gvin-ps4, H2-Aa, H2-Ab1, H2-D1,
H2-DMa, H2-DMb1, H2-Eb1, H2-K1, H2-M3, H2-Q4, H2-Q6, H2-Q7, H2-T23, Hcn2, Hdac1-ps, Hemk1, Hsd17b7, Hyi, Ifi206, Ifi208, Ifi209, Ifi27, Ifit1bl2, Ifit2, Ifit3b, Ift81, Ighm, Irf7, Irf8,
Isg15, Itm2c, Jpt1, Kit, Klhl30, Klhl32, Knop1, Lair1, Lbh, Lgals3bp, Lgr6, Lrrc15, Lrrc3b, Ly86, Lyz2, Mad2l1bp, Magi3, Manba, Mcm6, Mecr, Mgat3, Mgl2, Mid1-ps1, Mmp15, Mndal,
Morn4, Mpeg1, Ms4a7, Myh7, Myo1f, Myo1g, Nckap1l, Ndn, Neo1, Neurl3, Tec, Nrp1, Oas1a, Oasl2, Oaz2-ps, Ocel1, Otud1, Parp14, Parp9, Pcdh12, Pgap2, Phf11b, Phf11d, Phlda1, Plekha7,
Pltp, Plxnb2, Plxnd1, Ppm1m, Ppp1r16b, Prkcd, Psmb10, Psmb9, Pycard, Pyroxd2, Rasa4, Rftn1, Rgs10, Rigi, Rit1, Rnase1, Rnf122, Rnls, RP23-385G14.1, Rpl27rt, Rps13-ps1, Rps15a-ps2, Rps15a-ps8, Rps6ka1, Rsad2,
S1pr2, Sash3, Scarb1, Scimp, Sec31b, Selenon, Selplg, Serpinh1, Shb, Sirpa, Sirpb1c, Slc16a2, Slc26a10, Slc28a2, Slc28a2b, Slc29a1, Slc41a3, Slfn2, Sntb1, Snx15, Sox4, Sp100, Sp110, Sparcl1, Spta1,
Stmn1, Sybu, Tcf3, Tcta, Timp1, Tma7-ps, Tmem132a, Tmem51, Tmprss13, Tmprss4, Tmsb4x, Tmtc2, Tnfsf10, Lcp1, Trim34a, Trp53i11, Tuba1b, Tyrobp, Unc119, Unc93b1, Usp18, Vars2, Vasp, Wscd1, Zfp781b

Down-regulated or lower (250):
2010315B03Rik, 2300009A05Rik, 4833420G17Rik, A530016L24Rik, A930033H14Rik, Abca4, Abcd3, Ablim1, Acot11, Adora1, Agfg2, Aldh1l1, Alpl, Amd1, Ankrd9, Ano5, Aox1, Armc2, Armh4, As3mt, Asb11, Atcay, Atg13, Atl2, Atosa,
Atp1a4, Atp7a, B330016D10Rik, BC034090, Bcl9l, Best3, Bltp3b, Bmp10, Bnip3, CAAA01180111.1, Capza1, Cat, Ccbe1, Ccdc93, Ccrl2, Cd59a, Cdc37l1, Cdc42bpa, Cdv3, Cep126, Cipc, Clcnkb, Clec4d, Clip1, Cmya5,
Cnksr1, Cnst, Cobll1, Coq10b, Cpt1a, Cry2, Csdc2, Ctsf, Cxcl13, Cytl1, Dhtkd1, Dixdc1, Dmd, Dnajb9, Dnajc27, Dnttip2, Doc2b, Dusp18, Eno1b, Entpd1, Epb41, Fahd1, Fam161b, Fbxo44, Fgfbp3,
Fnip1, Foxn3, Fry, Fv1, Gclc, Gdpd3, Glo1-ps, GM10040, Gm10167, Gm10171, Gm14421, Gm15280, Gm17132, Gm20431, Gm2223, Gm2606, Gm28035, Gm3055, Gm3488, Gm43302, Gm4956, Gm5855, Gm5898, Gm6644, Gm6736,
Gm8730, Gm9333, Gm9625, Got1, Gpcpd1, Gramd1b, Gse1, Gstp2, Gys1, Gzf1, H2bc21, Hal, Hbegf, Herpud1, Hmga1b, Hnmt, Hspa8, Ide, Ifi202b, Igsf23, Kcnc4, Kcne1, Kcnip3, Kcnj12, Kcnj2,
Kcnv2, Lepr, Limd1, Lrp2bp, Lrrc2, Lrrc52, Mapk4, Mbd1, Mbnl2, Met, Mettl21e, Mmut, Mrpl48-ps, Mt1, Myot, Nanp, Ndufa12-ps, Nherf4, Noct, Npr3, Nudt12, Nxpe4, Olfml2b, Or5m3b, P2ry2,
Pank1, Parp4, Patl1, Pdlim5, Pdp2, Pdpr, Pdxk, Pdzrn3, Per2, Phka1, Phyhd1, Pi4k2a, Pla2g12a, Plin4, Plin5, Poc1a, Ppara, Ppargc1a, Ppip5k1, Pptc7, Prkcq, Prkg1, Prkn, Ptgfr, Pth1r,
Pts, Ranbp6, Ranbp9, Rfx2, RP23-325D10.3, RP23-389K5.5, RP23-74O12.8, RP24-560O24.2, Rpl19-ps11, Rpl29, Rps13, Rps13-ps2, Rps2-ps10, Sacm1l, Scn4b, Sf3b1, Sgip1, Shld1, Sidt2, Skil, Slc19a2, Slc22a12, Slc25a22, Slc26a2, Slc29a2,
Slc31a2, Slc38a3, Slc38a6, Slc39a14, Slc44a2, Slk, Sorbs1, Sorcs2, Srxn1, St8sia1, Stk35, Synpo, Syt12, Tacc2, Tbc1d16, Tdg-ps, Tdg-ps2, Tecrl, Thrap3, Tinagl1, Tlcd4, Tmc7, Tmco4, Tmed5, Tmem179,
Tmem37, Tmem38b, Trim34b, Tspyl4, Ttll11, Tulp4, Txnrd1, Ucp3, Wdr31, Wee1, Wipf3, Zbed3, Zbtb35, Zc3h12a, Zfhx2, Zfp1003, Zfp268, Zfp429, Zfp612, Zfp697, Zfp770, Zfp971, Zfp982, Zfp991, Znf41-ps

Set: Extracted Ventricle Mdx Sln GSE144596 2
Study: GSE144596
